Gene set: Heat Shock 1-Dependent Extracellular GSE158276 1
Species: Mus musculus
Database: Enrichr library RNAseq Automatic GEO Signatures Mouse
Study: GSE158276
Set type: genes differentially expressed between conditions of a GEO RNA-seq study

Up-regulated or higher (250):
Pcbd2, Mpzl3, Hoxb6, Zfand6, Zkscan5, Gm7420, Gcc2, Spa17, Il17re, Fam161a, Atp5mg, Tmem125, Utp11, 0610009L18Rik, Gm20708, Rabl3, Aasdh, Krit1, Per2, BC031181, Snapc5, Gm4767, Ccl25, Mkrn1, Pla2g10,
Fgf1, Gm14296, Defb45, Celf6, Acer1, Cldn12, Myo6, Entpd8, Micos10, Cntd1, Lefty1, Nhlrc1, Immp1l, Tmem35b, Ebpl, Uba52, Mrpl47, Prkra, Cnnm1, Zfyve21, Kpna2, Hsd17b2, Rtn1, Fmo5, Fabp6,
Aldh1a1, Tent5a, Gskip, Abcg2, Dpp10, Tmem220, Mrps33, Ptgr3, Ndufb3, Akr1c19, Tbca, Gm29216, Cox17, Rpl38-ps2, Akr1c13, Clcn3, Brd7, Metrnl, Reg4, Kcne3, Uqcrh, Ccdc28a, Hectd3, Tango2, Rabggtb,
Gm10617, Eno3, Akr1c12, Napg, Ppm1b, Rpl35a-ps2, Rpl35a-ps6, Hpn, Dmac2l, Rpl5, Gm5210, Hpd, Ppa1, Pcgf1, Pfdn5, BC021891, Fap, Nr1i3, Gpt, Rassf6, Tm6sf2, 9430038I01Rik, Ndufs4, Slc30a4, Ggnbp2,
Ndufa5, Gm28661, Tef, Mfap1b, Gm12338, Guf1, Stambpl1, Rpl35a, Atp5pd, 2010001K21Rik, Fgf9, Lekr1, Ugt1a6b, Pigf, H2ac25, Gm16199, Tpmt, Tdrd3, Rep15, Cox7a1, Gstm3, Dynll2, Fn3k, Usp2, Plp2rt,
Plcd4, Nsg2, Ndufs6, Pgap4, Rsph3b, Ugt1a5, Spop, Ccdc181, Iqcg, Gtpbp10, Uros, Rnf32, Xkr6, Ly6k, Gm12191, Fam187b, Cebpg, S100a13, Hoxa3, Sh3gl2, Slc35b3, Tmem116, Rps4x, Drc10, Pctp,
Sem1, GM9747, Ubxn8, Nadsyn1, Ndufa2, Ephx4, Rpl23, Pigh, Iftap, Magohb, Cutal, Mkks, Rpl36a, Rpl35a-ps3, Atpaf1, Armc3, Nt5c3, Igip, Ier3ip1, Aamdc, Prdm14, Tstd1, Bag1, Cox7a2, Camk2n1,
Gm4631, Slc49a3, mt-Nd3, Mmaa, Sh3bgr, Hscb, Fuom, Igsf9, Tmem41a, Gm42715, Calml4, Arhgef19, Bfar, 2210418O10Rik, Fahd1, Cep20, Ttc19, Ten1, Smim8, Smim19, Cep15, Polr1has, 2810459M11Rik, Nsrp1, 9330151L19Rik,
Erln, Rdh16, Pla2g4f, Sun3, Pbld2, Adtrp, Mical2, 4933415A04Rik, Ndufb4, Bex2, Slc16a5, Mgst2, Cfap68, Arfip1, Cry2, Lonrf1, Ccnl2, Mrpl42, Lrrc51, Zcchc7, Gm10243, Gm14586, Cox7a2l, Oxct1, Ifi27l2b,
Clybl, Mettl18, Rpl35a-ps4, Sucla2, Cox6c, Rps24, Rpl7, Uqcrb, Pts, Jrk, Apol7c, Prdm9, Cyp2c40, Cyp2d41-ps, Psca, Pmaip1, Nlrp9b, Gm7285, Ift52, Luc7l3, Hsd3b3, Sptssa, 2310034G01Rik, Uqcc1, Aim2

Down-regulated or lower (250):
1810055G02Rik, Abca2, Ccr10, Ackr2, Adamts10, Adamts12, Adamts1, Adm, Adora1, Anln, Antxr1, Apcdd1, Arhgap15, Arhgef17, Arid1b, Arpc1b, Atp8b2, B3gnt9, B4galt2, Bhlha15, Bmal1, C1qtnf1, CAAA01147332.1, Cacna1d, Cacna1s, Cad,
Calr, Cd248, Cdh5, Ch25h, Cherp, Chst11, Chsy1, Clic4, Clptm1, Cmklr1, Creb3l2, Csf2rb2, Cyfip2, Dchs1, Derl3, Dmwd, Dnajb1, Dusp7, Ect2, Emd, Eng, Entrep3, Ets1, Fbn1, Fgfr1,
Galnt18, Gli2, Glipr1, Gm12419, Gm15280, GM15662, Gm16215, Gm19680, Gm4294, Gm4335, Gm45140, Gm5620, Gm7901, Gm9531, Gna12, Gpr146, Gpr39, Gria3, H2ac11, H3c7, Hmga1b, Homer3, Hsf1, Hsh2d, Hspb1,
Igha, Ighg3, Ighj2, Ighj3, Ighj4, Ighv1-4, Ighv1-64, Ighv1-7, Ighv14-2, Ighv2-2, Ighv2-3, Ighv2-6, Ighv2-9, Ighv3-6, Ighv3-8, Ighv5-12, Ighv5-15, Ighv5-17, Ighv5-4, Ighv5-6, Ighv5-9-1, Ighv7-3, Ighv8-8, Ighv9-1, Ighv9-3,
Igkc, Igkj1, Igkj2, Igkv1-110, Igkv1-117, Igkv1-133, Igkv1-135, Igkv1-88, Igkv12-44, Igkv12-98, Igkv14-100, Igkv16-104, Igkv19-93, Igkv2-137, Igkv3-1, Igkv3-10, Igkv3-12, Igkv3-4, Igkv4-53, Igkv4-57, Igkv4-57-1, Igkv4-59, Igkv4-70, Igkv4-72, Igkv5-43,
Igkv5-48, Igkv6-13, Igkv6-15, Igkv6-17, Igkv6-23, Igkv6-25, Igkv8-19, Igkv8-28, Igkv8-30, Igkv9-123, Igkv9-124, Iglc2, Iglv2, Il1r1, Il7r, Inhbb, Ipo4, Itga5, Itpripl1, Jdp2, Kif18b, Kirrel1, Kntc1, Lmcd1, Loxl1,
Loxl3, Lpl, Lrrc25, Ly6c2, Map1a, Map7d1, Matn4, Ms4a14, Ms4a7, Msr1, Mtcl2, Myof, Mzb1, Naa40, Ndst1, Nfil3, Nid2, Nme2, Nnmt, Notch2, Ntng2, Numbl, Nup214, Nutf2-ps1, Olfml2b,
Pcdhgc3, Pdgfrb, Pdpn, Pfkfb3, Phlda3, Piezo1, Pira1, Pla2g5, Plekho1, Plekho2, Plod1, Pltp, Pomt2, Ppp1ca, Prdm1, Prep, Psmd3, Ptk7, Ptprm, Pxdn, Rad18, Rarres1, Rgs14, Rhoj, Runx3,
Cabp1, S1pr2, Sack1d, Samd4b, Samd5, Scara3, Scarf2, Sec61a1, Sec61b, Selenon, Sla, Serpina3i, Serpinh1, Sh3bp4, Slc38a12, Slc7a1, Smyd5, Snai1, Spsb1, Srm, Srprb, Ssr2, Stat5b, Stk40, Sulf1,
Syvn1, Tagln2, Tbkbp1, Tcf3, Tead1, Tenm3, Tigit, Tle3, Tmem150a, Tnfrsf11b, Tnfrsf12a, Tpbg, Tram2, Trp53, Tspan11, Tspan9, Tvp23a, Uhrf1, Blm, Vsir, Wdr91, Zfp385a, Zfp503, Zxda
